Gene list: CDK5R1
Species: Homo sapiens
Database: Enrichr library LINCS L1000 CRISPR KO Consensus Sigs
Set type: genes differentially expressed after knockdown, knockout, mutation or overexpression of the named gene
Resource: https://maayanlab.cloud/sigcom-lincs/#/Download

Up-regulated or higher (247):
ACAN, PCK1, IRF8, INHBA, SCAMP1, KDM5D, DNAJB4, IER3, COMP, PMM2, SH3BGRL3, EPB41L3, FZD6, SELL, XRCC5, MMP3, FLG, SGCB, FLNB, PFKP, MSRA, C5AR1, LYST, REEP5, ZPR1,
TBX3, GRB14, WT1, DHCR7, CD36, GPNMB, GPR18, RAB21, GPR65, IDO1, ST6GALNAC5, MMP9, FKBP2, STK3, CXCL3, RAD23B, CAB39, GLO1, BAMBI, SERPINE2, ABCG2, ADIRF, MATN2, PDZD2, NRIP1,
HIRA, PENK, PDK4, SCRG1, CLEC3B, TNC, JARID2, BAG6, NR4A2, CITED2, SLC39A8, FOXF1, TNFRSF11B, EIF4E2, EIF1AY, STX4, DUSP2, GPR137B, CHP1, GORASP2, SERPINB6, GRPEL1, ZW10, NT5E, MARCKSL1,
ATIC, HSPA1A, IFI6, CHIC2, DLC1, USP18, QPCT, VAT1, WDR1, RAB32, SAMSN1, TPD52L2, PXDC1, ATF3, HMGCS1, CACNA2D3, SLAMF7, SDC2, LY6E, HERC6, DNAJB6, ATF7IP, GPR183, MFGE8, TFEC,
REG1A, EMX2, IDH3B, FOSL2, PCBP1, MMP19, AAMP, SERPINB7, TIMM13, NEO1, SERPINB2, GOLT1B, PRNP, APOA1, DEPTOR, SQLE, ESRP1, NUPR1, RNASE3, GATA6, RGS1, IRF7, CDH19, RAB8B, CYP1B1,
GADD45B, PLCB4, PABPC4, ODC1, OXTR, RNASE6, GPI, DUSP5, SLC7A5, MAFB, CDC42EP3, CLIC3, GPER1, FZD7, EMP3, GAPDH, FGFR2, YWHAZ, P4HA1, FAM171A1, ECHDC3, MTMR11, SPART, MAF, HSPA2,
TMBIM1, COBLL1, IL10RA, PRAME, MFAP5, NDN, KRT6B, BPI, CNTNAP2, ZSCAN31, ABCC4, CLC, SELENOW, XBP1, OLR1, PELO, ZFPM2, CCNB1IP1, HAPLN1, RPS4Y1, ZSCAN18, PSMD6, SERPINE1, ADAMTS1, NPR3,
SAT1, FOXD1, FXYD5, VEGFC, S100A12, MAP3K8, BCL2A1, DOK5, CHMP2A, KLF9, COLEC12, ASS1, CYP4B1, BBOX1, PLCB3, PEA15, AHNAK2, CXCL11, SLC5A6, PTGIS, GATA3, HOXD3, DEGS1, TPD52L1, ACKR3,
BEX4, COL16A1, AREG, CRIP2, MYO6, SLIT2, KYNU, GRAMD2B, HERPUD1, TUBB2A, GREM1, EIF3G, TNFAIP8, CEACAM8, IRS2, MYO5A, ITGB5, RIT1, MS4A4A, MSMO1, GLIPR1, DSP, GABARAPL1, DEFA4, GLUD2,
THBS4, GUCY1A1, RAB11FIP2, PPIB, SCG5, SPRY2, ID4, MT1M, USP9Y, STXBP1, DENND2D, PHACTR1, RAB31, ZBTB10, SULF1, LYPD1, PCBP2, LDOC1, FAR2, EMP2, ITGA6, ARG1

Down-regulated or lower (246):
ABCD3, ABHD3, ABLIM1, ACYP1, ADORA2B, AGR2, AKAP1, AKR1B1, AKR1C3, ALDH2, ALOX5, AMZ2, ANKMY2, APOD, APPBP2, AQP3, ARG2, ASRGL1, ATP8B1, B4GALT5, BPIFA1, BRCA1, BUB3, BZW2, C3,
CAPRIN2, CAV2, CBX1, CCDC47, CCL2, CDC7, CDK5RAP3, CEACAM1, CEACAM5, CFD, CHD9, CHEK1, CHST15, COA3, COG2, COG7, COL3A1, COL6A2, CP, CRLF3, CUEDC1, CXCL14, CXCL9, DCAF7, DDX42,
DDX5, DHFR, DHRS2, DHX40, DUOX2, DUSP3, ECHDC2, EIF2AK1, ELP1, ENOPH1, ENTPD4, ERAP2, ERBB2, F2RL1, FABP7, FAM222B, FAM234B, FAM3C, FCGBP, FKBP1B, FSD1, GALNT6, GAS1, GCLM, GEM,
GNA11, GNLY, GOLGA8A, GOLGA8H, GOLM1, GRN, GSTM3, GTSE1, HACD3, HAUS2, HELLS, HEXB, HLA-C, HLA-DQA1, HLA-F, HLA-G, HLTF, HNMT, HOMER1, HOXB6, HOXB7, HTRA1, IFI27, IGF2BP3, IGFBP5,
IL32, ISOC1, ITGB3BP, JAG1, JPT1, KAZN, KIF14, KRT17, KRT23, LCN2, LGALS3BP, LHFPL6, LMO4, LPAR2, LRRC59, LTB, LUC7L3, LYZ, MAP1A, MAT2A, MBOAT7, MECOM, MED1, MED13, MED24,
MET, MFHAS1, MMP7, MRTFB, MSX1, MTMR4, MUC4, MUC5B, MXRA7, MYBPC1, MYO5C, NARF, NDRG3, NDUFA5, NEDD9, NFATC3, NOL11, NPEPPS, NPTX2, NPY1R, NUP85, ORC1, PAFAH1B1, PALLD, PAX6,
PDGFRA, PFN2, PGF, PHTF2, PIP5K1B, PKIA, PLAAT4, PLEKHA5, PLPP2, PLS1, POLE2, PPM1B, PPP1CC, PPP1R1A, PRDX2, PRKAR1A, PROM1, PRPSAP1, PRR11, PSMB8, PSMB9, PSMD11, PSPH, PTPRK, PUDP,
PUS7, RBBP8, RGS4, RHOBTB3, RNPS1, RPA3, RTN2, RUNX3, S100A6, SCAF4, SCAND1, SCNN1A, SCUBE2, SEC14L1, SEL1L3, SERINC5, SERPING1, SGCE, SH2B2, SHCBP1, SIX1, SLC27A3, SLC2A10, SLC35D1, SLC35E3,
SLC35G2, SLC6A14, SLC6A8, SLPI, SNRNP25, SNX11, SNX7, SOSTDC1, SOX2, SPARCL1, SPINK1, SPOCK2, SPOP, SPR, ST6GALNAC2, STAB1, STAT1, SUB1, SUN1, SUZ12, TERF2, TESC, TFF1, TFF3, TIMELESS,
TMCC1, TMT1A, TNFRSF25, TNFSF10, TOB1, TOM1L1, TP53BP1, TRAF5, TRIM37, TSPAN13, TTC39A, TUBD1, TYMP, UBR7, USP33, VEZF1, VPREB3, ZBTB35, ZDHHC6, ZNF106, ZNF160
